hnf4a_21852396_wao9_lof_human_gpl570_gds3926
Homo sapiens, Harmonizome dataset GEO Signatures of Differentially Expressed Genes for Transcription Factor Perturbations

Study: GDS3926
Link: http://www.ncbi.nlm.nih.gov/geo/query/acc.cgi?acc=GDS3926
Set type: transcription factor perturbation
Association: gene-transcription factor associations by differential expression of gene following perturbation of transcription factor
Measurement: gene expression by microarray

Increased expression (416):
GSN, STAT3, HIF3A, TLR3, ZNF655, IL1R2, SLC60A2, ERAP2, RAB12, MAX, KCTD15, ST7L, KIFC1, RHOU, IL1R1, MSTO2P, AP4S1, GRWD1, MAP3K1, TAT, SOCS1, SLC35E3, GPR61, ENDOD1, SMARCE1,
SEL1L, POGLUT1, MBLAC1, COL6A6, WNT9A, PSMB10, FLJ13224, CD46, PSMB8, TSC22D1, DUBR, MTG1, FAM13B, TTLL11, VNN1, ITPR2, RABEP1, ARFGEF2, BTBD19, NUP98, DERL2, PTH1R, MAT2A, TNS1, P2RY6,
ARIH2, COL3A1, SLC27A6, ACTRT3, TMEM168, NFX1, SDCCAG8, MRPL20, PHYKPL, MALAT1, RAB27B, OR2A9P, SLC39A13, TTPAL, F8A3, TMEM208, NRK, PIGM, SRSF3, FLJ41455, SNAP25, TMEM33, ZNF45, UBE2L6, BCCIP,
SEMA3F, PLPP1, ITGA11, PDP1, NAGK, DEDD, DNAL1, LDLR, CEP164, TCEAL4, ATL3, ISM1, MSL1, SRSF11, C2orf42, YY2, NSG1, IRF9, EMILIN2, APOL6, ARL6IP5, LRP10, FAM111B, SOCS3, IBA57,
SYNPO2, ZBTB1, CDH8, CCDC32, UTP23, NSD3, DDX17, EEA1, IFITM3, BYSL, CKLF, NSFL1C, KAT5, FOXP2, XIAP, CHD9, ALPK1, MPHOSPH8, SH3KBP1, DNAJC30, MFSD8, H3C1, TMX1, MAT2B, SP100,
UQCRB, FGFR1OP2, ODAPH, FAM111A, MIR503HG, IP6K3, STAT6, LEPROT, TRIM69, PRAC2, LMCD1, NEK1, METTL25, SRSF6, BTN3A1, DYNC1LI2, LYRM2, DSEL, AK9, SLITRK6, TIMM22, CDC42BPA, ZNF814, SLC25A28, JAK1,
MED18, CRK, UBE2B, CARINH, CYCS, SEPTIN6, HERC6, PAFAH1B1, GDAP1, TARS3, PSPC1, FBXL3, PKD2, RBM14, TENT5A, ALCAM, BCLAF1, RBFA, CBX6, MMP16, HOXA11, RBM45, EIF2AK1, CDC16, ZBTB47,
PHF19, NFAT5, ATXN1, CATSPERZ, PM20D2, RRAGB, RBM4, GPR63, DDX60L, SP110, DPY19L4, SRSF8, PSENEN, AXIN2, ERAP1, SMPDL3A, NICN1, RHOQ, CEMIP, YTHDC2, PARP9, RXYLT1, RORA, MOB1A, RRAGC,
GUCY1A1, AKR1B1, CLMN, GART, ORAI2, ISCU, LINC00051, SEMA4C, TMEM260, MRPS14, UBE3A, CCDC8, DNAJC1, TWIST1, RASSF3, COPS8, LAS1L, PSD4, PDE4DIP, RFLNB, MCL1, H2BC5, SMPD1, SLC6A15, OSER1,
PCDHA1, LOC100506014, ALG13, LTV1, NMI, SAMD4A, DNAJA1, CD47, VPS53, H3C6, XKR6, AP1S1, DNLZ, STAT2, WASL, MIEN1, COMT, IFIT5, PCDHB10, TBC1D2B, LNPEP, AP4B1, HGSNAT, H2BC21, XAF1,
NDST3, PPM1D, CC2D2B, DAZAP2, CD9, UST, NOL9, HOXB-AS3, CACUL1, UBE2Z, UQCR10, HECA, EIF5B, SERHL2, CIMAP1B, TRIP11, PLD1, MAP1B, ADCY1, MBOAT2, NUB1, MEIS2, SEC62, MTMR1, ZNF688,
ZC2HC1A, MED21, PHTF2, NASP, MYC, PRDM11, RGCC, RNF145, COG7, SLC30A4, SP2, APPBP2, TRADD, STRA6, LUC7L3, SLC25A46, N4BP1, PWP1, PRR30, FAM110B, TCEAL1, NSAP11, SCARA5, WDR1, TCTA,
TMEM198B, LOC100133130, PKNOX1, SMCHD1, FAM171B, RSU1, NKD1, RNF217, POU2F2, SZRD1, THY1, LINC00342, THBS1, AMMECR1, SERINC3, TRMT5, CYP2D6, ABHD2, SAMD5, IGHD, RAB31, GRINA, GTPBP10, ZNF451, UTP14A,
POLR1C, GIGYF2, HFE, CD59, OSMR, CXCL12, LONP2, ZMAT3, IFITM1, TMEM222, KCP, CDC42EP3, USP16, SUZ12, NME7, CRNKL1, REXO2, MUC17, CCDC80, WHAMMP2, MBD2, MIR1915HG, HNMT, SNX25, CPLX3,
ENY2, SLC2A8, PLD3, NEK8, FSTL3, FAM89A, SEPTIN2, FSIP2, KIAA1217, NFKBIZ, MUC1, LANCL2, AGR3, BTRC, CTDSPL, WDR45, EFR3A, RASSF1, PDE6H, IFIH1, UEVLD, RING1, SMAD4, PRKACB, CCDC13,
SOX5P1, PSMA5, RRAGA, GALNS, LATS2, BNC1, TTC5, HELQ, NRSN2, TAP2, AIM2, LOC283278, DYRK3, NOL7, PPP3R1, SARNP, SPCS3, NIN, ABCB8, MUL1, RIOX2, REV1, MEF2A, FLCN, MAP9,
CSF1, PNO1, MPZL1, SRSF2, SLC39A6, NIP7, LOC154761, PSMG4, LAMTOR3, SRGAP2, LMNA, TEX261, BROX, LTN1, ZNF235, PPP3CB

Decreased expression (629):
COBL, DRAM2, GCH1, GPD1, TRIM37, SHD, SAT1, SNX5, SLC27A2, UMODL1, CTNNA3, SLC37A4, NIPSNAP1, AMN, TFDP2, AUNIP, LRRC75B, DUSP16, PPP1R1A, TOMM20, CKB, PGBD5, MTHFD1L, SLC44A1, B4GALT4,
OFCC1, FAM171A1, DPEP1, TTC9B, IGHG1, GLI1, ALPK3, USH1C, LTB, EPHX2, LOC727924, ALDH6A1, ACAD11, PLA2G7, CACNA1G, BHMT, TUSC2, KLK15, SUSD3, CFAP91, JPH3, PRDM16, KLK12, SMCO4, SRP72,
RAPGEF5, RAB3A, COX11, KLHL14, FSTL4, UGT8, KCNQ1OT1, C6orf58, CLEC2L, PDZD8, DDC, LRRC27, GSTZ1, ALK, ABCC6P1, RNF114, ADGRF5, TJP3, PPIL6, FGFR4, UBTF, B4GALT6, ZNF792, PLCZ1, MYH3,
SLC39A14, LMO2, S100A14, MRPS25, CORT, MSR1, GLYCTK, TNNI3, NMUR1, OR2L1P, TMBIM6, AARS1, RPL3, GIMAP1, CAMK2D, LLGL2, PIGZ, UBE2D2, NSUN7, APOA1, SPATA12, MLEC, RDM1, SERPINI1, LY75,
RPL22, PDK3, RNF41, RFFL, JMJD1C-AS1, ZFP36L2, HPN, RPRD1A, ID2, ICA1, APOE, PLEKHB1, RAB4A, CCNB1IP1, SEMA6B, CP, GABRA2, ZCRB1, ERP44, DENND2C, WDR54, DENND1C, PLCG2, AMD1, NUP210,
SLC5A9, BLTP3B, DEPDC7, ERMP1, RPL18, NAA30, SLC22A23, FLVCR1-DT, POLRMT, OSBP2, ACD, PRR13, HNF1B, L2HGDH, SPIRE1, SLC25A45, ATP11A, ZPR1P1, ACVR1B, CD34, TAF12, MBNL3, NFS1, C2CD2L, ZNF747,
LOC100128840, MROH7, CASP10, CDK2, IPO5, PCK1, CSRP1, C4orf46, TM6SF2, HLA-DRB1, CDKL3, SPX, GPT2, CCNY, ZDHHC3, CFB, SSR1, DNAJC4, ARSL, TSPAN7, PPP6R2, KRTAP5-2, DOCK6, MST1, SNAI3,
PAGE4, PHF24, PCK2, KLHL7, DLAT, CSPG4P5, DNAJC22, RUNX1, PTPMT1, RSU1P2, TXNDC12, SPATA2L, LINC00479, GUSB, ACOT13, TAF10, TAF1D, LOC284395, GPR34, SHLD2, CPN1, E2F2, RASGRP2, NT5E, GAL3ST1,
ABCC2, SPATA17, WIPF3, PROZ, MFF, KIAA1958, CDX2, CNTNAP4, ABCC6, KRTCAP3, ALDH1A1, MFGE8, DNALI1, GMDS, SDK2, STKLD1, MAPK6, DCX, YY1, LRRFIP2, MAPKAPK2, SLC17A1, FLJ37035, NETO1, DIPK1B,
POPDC3, HLA-DRB4, SMIM19, CLCA4, HEYL, ZEB1-AS1, RPL37, PPP5D1P, PHF10, EAF1, GTSE1, PRXL2A, S100A6, EIF3L, PCAT6, TXNRD3, ITGA7, GATA5, POU2AF1, CARTPT, CENPA, C10orf62, MTSS1, TRAPPC6A, APOC1,
AP1B1, INSL3, CYP4X1, TRAP1, FOLR1, SLC9A1, TYRO3, CDIP1, EIF4EBP2, YARS1, BMP2, GZMA, VIL1, FAM149B1, IYD, ATXN7L1, PPID, GOSR2, DHRS11, HLA-DRB5, PRKAG2-AS1, KCNJ6, SARDH, PECAM1, ERF,
NCBP2, KCNJ16, KLHL23, PITHD1, PEX5L, WASHC1, RAD23B, NUDT6, SELENOI, SLCO2B1, PSTPIP1, PPP1R37, FAM20C, LOC389906, CHST13, HIBADH, NCBP2AS2, COA1, EMX2, MGST2, TFCP2L1, COASY, C6orf141, TTC7A, LZIC,
MARCHF9, SUCLG2, THSD1P1, LOC729162, AOX1, CSMD2, ABCA6, PDK1, POMC, PALM3, MARVELD2, KATNAL2, AKAP1, DAZ4, LINC02076, PIGL, TM9SF4, PLA2G12B, LARGE-AS1, EMC8, BDH1, IQCC, CACNA1G-AS1, NLRP3, ALDH5A1,
THYN1, LOC283112, GALNT15, TLCD4, HS2ST1, SLC2A3, ATP1A1, CRYBG1, DDX41, DDHD2, ST3GAL6, MARK4, ASZ1, RAB3B, DOT1L, YBX1, SCARA3, CDH4, MCUR1, ENOPH1, DNASE1, NR6A1, PTCH1, TLR7, TMCC1,
DPYS, EPOP, APOA2, PRAM1, FOXA2, RRAS2, ING2, TMEM47, SLC25A44, ELAVL4, RMND1, RBAKDN, NTAQ1, DELE1, SERPINA10, HNF1A, GTPBP1, SCRT1, EMID1, SPHK2, RNF135, ARL6IP4, LOC439938, NAP1L1, LRRC46,
CRB3, EHF, ITLN1, FGFR3, HSPD1, GRAMD1B, PCBD1, LINC00667, NIT2, ABHD6, FAM20A, CYSTM1, IGFBP6, CASK, PAPOLA, NUSAP1, MIR7-3HG, HBB, CNR1, PRR18, FUT3, UBE2R2, RGS3, B4GALT1, BEX1,
ICMT-DT, ADAMTS20, DIP2A, RAB11FIP4, TSPAN6, MST1L, TSPAN3, TMEM139, UGT2A2, CYYR1, ESRRG, BLTP3A, RASA4, ZNF408, FAM182A, MGMT, TLE6, SLC36A1, SLC39A5, ANAPC1, CCL17, S1PR3, DMD, CXXC4, FAHD2CP,
PABPC1, MYT1, CAMK2N1, LDHAL6A, POU2AF3, SHCBP1L, COL18A1, C2orf69, SVIP, MTTP, SLC2A14, VSTM2L, TRAC, MED12L, CCDC93, GNB1L, GIPC2, TOR1AIP2, CIMAP3, SNHG29, GOLM1, LSM4, SP8, PXYLP1, NR2F6,
FARP1, FLJ32790, PIK3CB, ZNF204P, IL17RB, SHE, RGN, SACK1F, PSMA8, SLC25A23, TMEM31, COPS9, MAP4K2, SNHG6, NRG2, ESYT3, SLC66A3, RPL8, SNTB1, TMEM192, RALGPS1, NADK, ADA2, MC2R, CHDH,
RBCK1, VSTM4, PTGR1, ALPL, MMP15, POLR1F, SLC2A12, ZNF91, HTR2B, RSPH3, LIMA1, ATXN7L3, PCBP1-AS1, UTP4, SCIN, TLCD3A, TMEM50A, COG8, VGLL3, STK17B, PURA, RAB20, PLPP3, UHMK1, ARHGDIA,
NIPAL2, KRIT1, GADD45B, HECTD2, TNPO1, LINC00626, CACNA1C, B3GNT2, OTULINL, GBP3, CD38, NXPE3, TGS1, MRPL43, TNNT2, ANKH, H2BC8, PMF1, ZNF85, COMMD9, LALBA, ZNF345, FCF1, TBCB, PDLIM3,
ATP9B, CERCAM, ITGB6, UNC50, GAS2L1, LOC158402, SLC30A8, YJU2, RBM12, GNA12, RNF149, KLHDC10, HSPBP1, MAK, ADAT3, MON2, HPSE, SEC22C, XPO7, ANGPTL7, PCDHGA3, TLR6, P2RY2, SOS1, TRIOBP,
CUX1, BDKRB1, KRT6A, FBXL18, FHAD1, NRP1, PCDHB14, NDUFS1, TRIM2, TMEM106B, PTPA, AMOTL1, LEF1-AS1, ODF2L, RBM4B, SFPQ, CDHR1, CBLB, ACVR2A, ZNF502, SLC5A3, MEX3C, GRN, DNAAF9, EFHC2,
TMEM17, ST3GAL3, SNAPC3, MFSD1, FXYD5, EMP2, TM2D1, ZNF37BP, ARMC9, TRIM16L, TMCC3, CYRIA, RBM39, ZBTB38, SCAF11, IFNAR1, NCOA5, HOXA13, MSRB2, PCBP2, SEMA3A, CNTLN, TCF25, CHURC1, SLF2,
MOSPD2, LARP4B, ZNF784, BLVRB, SNAPIN, API5, PIK3C3, GPX2, RRP15, MOCOS, GLYR1, CNP, STIM2, NAP1L3, CNTNAP3, GTF2H1, TBC1D15, SLC44A3, PADI3, BCL7B, CSNK1G2, ARL10, MYNN, ATF7, MYO10,
MATN2, ITPRIPL2, WDR73, NCOA1
